CRCGN012_HEPG2_24H:C01
Homo sapiens, Harmonizome dataset Carcinogenome Chemical Perturbation Carcinogenicity Signatures

eugenol 39.8 um perturbation at 24 h in HEPG2 (Carcinogenome)

Set type: small molecule perturbation
Association: gene-small molecule perturbation associations by differential expression of gene following small molecule perturbation
Measurement: gene expression by L1000 assay

Increased expression (35):
STIMATE, MLLT11, MYLK, NR1H2, SMARCD2, LYN, PPARG, GPER1, PRR15L, CHN1, LCN2, DDX42, HERC6, EPHB2, SMAD3, MAPKAPK2, RRAGA, MAPKAPK5, TLR4, ADRB2, SATB1, ADGRE5, ANO1, RPL39L, BAD,
CCL2, PPP2R5E, DYNLT3, UGDH, RBM47, SH3D19, ST3GAL5, IKZF1, TXNRD1, DNAJB2

Decreased expression (24):
GOLT1B, CCNB2, ISOC1, IARS2, ITFG1, PKIG, FBXL12, RAI14, SNX11, SLC25A13, PDLIM1, HMGCS1, ZNF586, GNAS, TCTN1, OXA1L, NR2F6, CDC20, SLC35B1, TM9SF3, SLC50A1, PEX26, TMEM97, DDIT4
